Organism: Homo sapiens
Source: Harmonizome dataset CM4AI KOLF21J CRISPRi Gene Perturbation Atlas
Set type: gene perturbation
Association: gene-gene perturbation associations by differential expression of gene A following perturbation of gene B
Measurement: gene expression by RNA-seq

Increased expression (226):
CFP, CCNB3, TXNDC8, SPRR2F, CDKN2A, VPS51, SLC5A9, ARR3, GNAO1, CD80, NXPH3, ADAM8, CRYBA1, KLHL33, SPATA31H1, NPIPA8, CPB2, GMFG, GARS1, INHBE, HES5, PGAM4, ASB17, PNMA1, GJA4,
HCRTR1, TNFRSF6B, HLF, RNF17, UPK3B, CYP2E1, SLC6A4, OR52H1, MS4A4E, SLC46A1, P4HA1, ABCG5, BSX, GUCY2D, TNFRSF4, C9orf152, PRG2, KHDC3L, KCNE1, CPB1, GCKR, SLC39A5, MUSK, DRICH1, CSTL1,
LRRC37B, KCNJ9, SLC22A13, SLC15A5, DMRTC1B, GDNF, ASB12, DPPA3, COXFA4L2, ALX4, PNLIPRP1, SPI1, C1QTNF9B, SHROOM1, MYPN, XKR3, FAM228A, C15orf62, HTR3C, GPR35, GOLGA6L7, CIMAP2, NOTCH2NLB, PRRT1B, MDFIC2,
SPAAR, LHFPL7, PGAP6, ANGPTL8, VSIR, H2BC1, SNUPN, ACE2, IFNL3, OR2L2, SEMA3A, SLC45A2, SCRT1, ZIC4, UROC1, OR8D4, AGT, DAO, CCR3, S100B, ZAR1L, LRRC72, MSH5, SAMD11, TARM1,
BLNK, PCK1, RGS21, TACR2, SBSN, NTRK2, CMPK2, RGS13, EBLN1, SYNE3, SPANXC, AQP4, CEP250, CXCR4, KRT222, GCOM1, CCDC154, EBF2, KRT3, TECRL, AK1, TMIGD3, TMEM59, RORC, ESAM,
NGB, APOF, LRCOL1, RNASE11, WFDC9, TBX2, EPHA3, SCNN1B, PDCD1LG2, MAGED4B, TRIM7, CLEC1A, RASA4, SERPINB9, FBXO40, KISS1, ISLR, NIPAL4, SPATA4, CLEC4D, PSKH2, ALDH3B2, FAM209A, RPS28, MZB1,
IFITM5, STRC, POTEF, RPL35A, ABCA4, HIC1, PANO1, ZC2HC1B, MMRN1, NLRP6, ZNF648, IL17B, ZNF407, MYL5, CHRNB3, RPS3A, IFI6, S100A7, HIPK4, UBE2O, PRDM13, BMP5, MYO1G, CPLX1, TNMD,
LRRC31, TEX38, GRAP2, KCNJ15, GCM1, MMP3, GLTPD2, ALLC, SLX1A, POTEE, PADI1, DEFB134, CHAT, RPL12, SUN1, ARMCX3, FAM178B, B9D1, TCEAL1, KBTBD6, USP9X, LSAMP, TOP1, CDK3, C1QL1,
ZSWIM7, RPS8, RPL36, SSTR2, NTPCR, KIF13B, RPL23A, VANGL2, ATP5F1A, SPRY2, RARS2, C14orf39, PRDM14, RPL28, RIPOR3, RPL7A, DGKQ, ZNF585B, PHYKPL, HSPA14, RMDN1, PANK1, RPS24, SAMD4A, TMEM187,
RPS23

Decreased expression (130):
- GNMT (glycine N-methyltransferase)
- MUC4 (mucin 4, cell surface associated)
- GPR82 (G protein-coupled receptor 82)
- NOSTRIN (nitric oxide synthase trafficking)
- FRMD1 (FERM domain containing 1)
- POPDC3 (popeye domain cAMP effector 3)
- LHX8 (LIM homeobox 8)
- RNF34 (ring finger protein 34)
- ASTN2 (astrotactin 2)
- ZNF442 (zinc finger protein 442)
- EFHB (EF-hand domain family member B)
- ATL2 (atlastin GTPase 2)
- DIABLO (diablo IAP-binding mitochondrial protein)
- LDLR (low density lipoprotein receptor)
- CD40 (CD40 molecule)
- CALCR (calcitonin receptor)
- NINL (ninein like)
- ZFPL1 (zinc finger protein like 1)
- NOP16 (NOP16 nucleolar protein)
- SCG3 (secretogranin III)
- FAM216B (family with sequence similarity 216 member B)
- PTER (phosphotriesterase related)
- MAP2K1 (mitogen-activated protein kinase kinase 1)
- PARP9 (poly(ADP-ribose) polymerase family member 9)
- CYB5R1 (cytochrome b5 reductase 1)
- ZNF326 (zinc finger protein 326)
- SPR (sepiapterin reductase)
- SOX12 (SRY-box transcription factor 12)
- ACCS (1-aminocyclopropane-1-carboxylate synthase homolog (inactive))
- FRMD3 (FERM domain containing 3)
- PITPNM1 (phosphatidylinositol transfer protein membrane associated 1)
- AHNAK (AHNAK nucleoprotein)
- USP18 (ubiquitin specific peptidase 18)
- VSTM4 (V-set and transmembrane domain containing 4)
- HNRNPR (heterogeneous nuclear ribonucleoprotein R)
- FMO3 (flavin containing dimethylaniline monoxygenase 3)
- FMO1 (flavin containing dimethylaniline monoxygenase 1)
- CDIP1 (cell death inducing p53 target 1)
- ATG4A (autophagy related 4A cysteine peptidase)
- LAT (linker for activation of T cells)
- RIN3 (Ras and Rab interactor 3)
- SPRYD4 (SPRY domain containing 4)
- BCL2 (BCL2 apoptosis regulator)
- MACROH2A1 (macroH2A.1 histone)
- ANKFN1 (ankyrin repeat and fibronectin type III domain containing 1)
- PKHD1 (PKHD1 ciliary IPT domain containing fibrocystin/polyductin)
- EPS15L1 (epidermal growth factor receptor pathway substrate 15 like 1)
- ALMS1 (ALMS1 centrosome and basal body associated protein)
- ZNF212 (zinc finger protein 212)
- FXN (frataxin)
- CDK17 (cyclin dependent kinase 17)
- EIF5 (eukaryotic translation initiation factor 5)
- TNIK (TRAF2 and NCK interacting kinase)
- ABCC5 (ATP binding cassette subfamily C member 5)
- SLC16A10 (solute carrier family 16 member 10)
- CSRNP2 (cysteine and serine rich nuclear protein 2)
- SIAH1 (siah E3 ubiquitin protein ligase 1)
- SERTAD2 (SERTA domain containing 2)
- BROX (BRO1 domain and CAAX motif containing)
- NPSR1 (neuropeptide S receptor 1)
- MFAP4 (microfibril associated protein 4)
- SLC16A6 (solute carrier family 16 member 6)
- IFITM10 (interferon induced transmembrane protein 10)
- HEY1 (hes related family bHLH transcription factor with YRPW motif 1)
- FIMP1 (fertilization-influencing membrane protein 1)
- TBX10 (T-box transcription factor 10)
- RASD1 (ras related dexamethasone induced 1)
- FOSL2 (FOS like 2, AP-1 transcription factor subunit)
- HPR (haptoglobin-related protein)
- GSG1 (germ cell associated 1)
- LCN12 (lipocalin 12)
- TEX29 (testis expressed 29)
- ALPK1 (alpha kinase 1)
- TMEM150B (transmembrane protein 150B)
- DDX4 (DEAD-box helicase 4)
- KCNJ10 (potassium inwardly rectifying channel subfamily J member 10)
- MAPK8IP2 (mitogen-activated protein kinase 8 interacting protein 2)
- PTPN7 (protein tyrosine phosphatase non-receptor type 7)
- IRX1 (iroquois homeobox 1)
- PRSS22 (serine protease 22)
- CLIC2 (CLIC family member 2)
- ZNF624 (zinc finger protein 624)
- TP63 (tumor protein p63)
- TPPP2 (tubulin polymerization promoting protein family member 2)
- GLRB (glycine receptor beta)
- LSMEM2 (leucine rich single-pass membrane protein 2)
- TTC16 (tetratricopeptide repeat domain 16)
- PDZRN3 (PDZ domain containing ring finger 3)
- CRHR1 (corticotropin releasing hormone receptor 1)
- TAC1 (tachykinin precursor 1)
- PCDHGA12 (protocadherin gamma subfamily A, 12)
- NWD1 (NACHT and WD repeat domain containing 1)
- RAD9B (RAD9 checkpoint clamp component B)
- RASSF5 (Ras association domain family member 5)
- NPIPA7 (nuclear pore complex interacting protein family member A7)
- FOXJ1 (forkhead box J1)
- ASGR2 (asialoglycoprotein receptor 2)
- ZNF611 (zinc finger protein 611)
- UBXN2A (UBX domain protein 2A)
- ZNF207 (zinc finger protein 207)
- MAPK8IP1 (mitogen-activated protein kinase 8 interacting protein 1)
- PROCA1 (protein interacting with cyclin A1)
- STT3A (STT3 oligosaccharyltransferase complex catalytic subunit A)
- NUAK1 (NUAK family kinase 1)
- TTPAL (alpha tocopherol transfer protein like)
- C5orf24 (chromosome 5 open reading frame 24)
- ZMYM4 (zinc finger MYM-type containing 4)
- ZBTB4 (zinc finger and BTB domain containing 4)
- NELL2 (neural EGFL like 2)
- CHD6 (chromodomain helicase DNA binding protein 6)
- MSH3 (mutS homolog 3)
- NDUFC2 (NADH:ubiquinone oxidoreductase subunit C2)
- GUSB (glucuronidase beta)
- ATF6 (activating transcription factor 6)
- TSPAN16 (tetraspanin 16)
- B3GALT5 (beta-1,3-galactosyltransferase 5)
- ZPBP (zona pellucida binding protein)
- ADAR (adenosine deaminase RNA specific)
- FBXL13 (F-box and leucine rich repeat protein 13)
- RMC1 (regulator of MON1-CCZ1)
- SYTL3 (synaptotagmin like 3)
- TNFRSF13C (TNF receptor superfamily member 13C)
- IL11RA (interleukin 11 receptor subunit alpha)
- CACHD1 (cache domain containing 1)
- PKD1 (polycystin 1, transient receptor potential channel interacting)
- RRBP1 (ribosome binding protein 1)
- SLC35B2 (solute carrier family 35 member B2)
- GMPPB (GDP-mannose pyrophosphorylase B)
- PTPN21 (protein tyrosine phosphatase non-receptor type 21)
- SLF1 (SMC5/6 complex localization factor 1)

Gene set: MRPL40
mitochondrial ribosomal protein L40. Mammalian mitochondrial ribosomal proteins are encoded by nuclear genes and help in protein synthesis within the mitochondrion. Mitochondrial ribosomes (mitoribosomes) consist of a small 28S subunit and a large 39S subunit. They have an estimated 75% protein to rRNA composition compared to prokaryotic ribosomes, where this ratio is reversed. Another difference between mammalian mitoribosomes and prokaryotic ribosomes is that the latter contain a 5S rRNA. Among different species, the proteins comprising the mitoribosome differ greatly in sequence, and sometimes in biochemical properties, which prevents easy recognition by sequence homology. This gene encodes a 39S subunit protein. Deletions in this gene may contribute to the etiology of velo-cardio-facial syndrome and DiGeorge syndrome. [provided by RefSeq, Jul 2008] (NCBI Entrez Gene Database, 64976)
